CPC005 PC3 6H-BRD-K31342827-10.0
Homo sapiens, Enrichr library LINCS L1000 Chem Pert

Set type: genes differentially expressed after treatment with a drug or compound
Resource: https://clue.io/

Up-regulated or higher (23):
- HNRNPL (heterogeneous nuclear ribonucleoprotein L)
- NFX1 (nuclear transcription factor, X-box binding 1)
- CYP51A1 (cytochrome P450 family 51 subfamily A member 1)
- SHTN1 (shootin 1)
- P2RY2 (purinergic receptor P2Y2)
- PARP2 (poly(ADP-ribose) polymerase 2)
- FBXO38 (F-box protein 38)
- BCR (BCR activator of RhoGEF and GTPase)
- NOTCH1 (notch receptor 1)
- IGF2R (insulin like growth factor 2 receptor)
- CIZ1 (CDKN1A interacting zinc finger protein 1)
- CLTA (clathrin light chain A)
- SLC25A46 (solute carrier family 25 member 46)
- NAXD (NAD(P)HX dehydratase)
- BRAP (BRCA1 associated protein)
- CADM4 (cell adhesion molecule 4)
- RBCK1 (RANBP2-type and C3HC4-type zinc finger containing 1)
- IDH3A (isocitrate dehydrogenase (NAD(+)) 3 catalytic subunit alpha)
- CCP110 (centriolar coiled-coil protein 110)
- CDH2 (cadherin 2)
- DSG2 (desmoglein 2)
- P2RY14 (purinergic receptor P2Y14)
- FAM53B (family with sequence similarity 53 member B)

Down-regulated or lower (62):
HTR3A, CST8, HMBS, ESR1, MAP2K2, ETAA1, BIRC3, AKR1C1, ESYT1, EIF3G, GJD2, ZP2, ARL4C, CMPK1, ZRSR2, TMEM230, ZPBP, MFNG, PLXND1, CDKN2D, PPP2R5D, TFEB, MEST, ZNF839, COPS8,
AAK1, ZSCAN16, ARHGAP25, NUP62, ABR, PKP3, ZSCAN12, ZNF93, DHPS, ZNHIT1, API5, ADM, ZNF787, HNRNPH2, CAST, CPNE6, POLR1HASP, MTERF3, GRIN1, B9D2, HDGFL3, ACSF2, TFDP1, FERMT2, ZYX,
AHSP, CDC14B, ZNHIT3, COPS7B, H2BC8, APOC1, APMAP, DHX38, CPNE3, AURKA, ZNRF4, ZZEF1
